Screen: Cell-essential genes in HMC-1-8
Species: Homo sapiens
Database: BioGRID ORCS
Description: To identify gene hits at an FDR < 0.05, ORCS estimated FDRs for the CERES Avana dataset using customized gold-standard positive and negative sets of genes. The custom positive set included genes essential in at least 90% of cell lines in both the CERES Avana dataset (PMID:29083409) and the 10 lines included in Bertomeu et al. (PMID:29038160). The custom negative set included genes essential in zero cell lines from one of the two datasets and in <=10% of the other dataset.
Cells: HMC-1-8 (Breast Cancer Cell Line)
Setup: Timecourse, 21 Days
Phenotype: cell proliferation
Library: Avana (CRISPRn, knockout, Cas9)
Format: Pool, negative selection
Genes scored: 17670
Analysis: CERES
Hit criterion: Score.2 (FDR) < 0.05
Study: Meyers RM (2017), PMID 29083409

Hits (2039):
SARS1, CCT3, PSMA1, EIF2S1, PSMA6, PSMB3, RAN, SNRNP200, SMU1, PHF5A, POLR1C, YARS1, WEE1, LSM2, SNRPD1, AIRIM, PSMA3, EEF2, MASTL, DONSON, KPNB1, GINS2, RPL18, MYC, RPL12,
UTP4, PSMD7, WDR43, PSMD14, RPL11, POLR3A, POLR2E, FARSB, POLR3H, DDX49, PSMA2, POLR2L, CDK1, WDR82, SS18L2, ANKLE2, KIF11, NEDD8, DPAGT1, PUF60, SF3B4, DYNLRB1, PPWD1, SNRPF, DTL,
TSR1, RUVBL1, BUB3, CDC16, VCP, PRPF8, PSMB5, SF3A1, NOP58, DBR1, SNRPB, ATP6V1B2, CHAF1B, PAFAH1B1, POLR2J, DDX56, PLK1, MMS22L, ETF1, PSMA4, MAK16, CDC45, TRNT1, RNGTT, DDX55,
CDC123, RPS9, CHEK1, DTYMK, SRSF2, RPS16, NUDT21, PRMT1, ALG11, SNU13, VPS25, TRMT112, UTP15, PRELID1, ATP1A1, CDC23, YRDC, WDR18, XPO1, RBM22, ANAPC11, CDK7, SBDS, LRR1, RFC2,
HNRNPK, CCT4, DHX37, DDB1, RPL37, RPS29, SF1, ATP6V0C, RRP12, GUK1, RPS11, PSMA5, RRM2, RPL23, CDC27, PRPF19, RBM14, MIS18A, PDRG1, PCNA, AARS1, RPS6, SOD1, NCBP2, DDX10,
XAB2, SEC13, CPSF4, GGPS1, RPS20, INTS11, RPS13, SF3A2, ACTR1A, RPL14, AURKB, CENPW, PES1, GINS1, PRC1, EIF3A, PSMB6, FBL, CLNS1A, U2AF2, CENPN, WDR5, CIAO1, NUP133, PELP1,
RFC3, RPL4, TBC1D3C, KRAS, NCAPD3, MCM2, RRM1, LYRM4, TXNL4A, UBE2M, DDX54, SRP14, PFDN2, SPC24, NEDD1, POLR3F, COPS3, RACK1, NUP93, NIP7, PRPF6, CDC5L, YARS2, PRPF31, LUC7L3,
DARS1, MCM5, PSMD4, NFS1, FAU, RSL24D1, POLR2A, SNAPC5, SSU72, ATP6V1F, POLR3B, BUD31, ESPL1, RPA1, ARL2, RPP21, PSMD6, NCAPH2, RPAIN, COPA, SPOUT1, RPL10A, KIF18A, RPL32, TUBB,
EIF4A1, DNM2, RABGGTB, ISCU, PAK1IP1, RPL3, LSM7, ABCE1, RABGGTA, WDR12, SMC2, MTREX, UBL5, NUF2, TUBGCP2, RANGAP1, SNRPA1, SF3B3, SDE2, PSMA7, POLR1A, THAP1, SF3B5, LSM3, TIMM10,
UBTF, ELL, TAMM41, ATP2A2, LSM8, YKT6, SRP54, HSPA9, YJU2, CTCF, METTL16, GPN1, DMAP1, LTO1, ARIH1, FCF1, RPL27, BUD23, POLE2, PWP2, POLE, SAE1, POP5, RAE1, QARS1,
U2AF1, MED8, EXOSC8, RCC1, POLR3K, EIF1AD, SNRPE, DNAJC17, CCT2, COPS6, TCP1, MARS2, POLR1B, RPL24, MED30, TARS1, POLR2I, ADSL, TUT1, TOP2A, NIFK, NARS1, WDR74, KARS1, PSMB4,
WDR55, SNAPC1, CARS1, DYNC1I2, RPL9, RPS15A, CDIPT, PSMG4, DUT, WDR77, RPL17, RUVBL2, PDCD2, SMC3, RBM25, PRMT5, PRIM1, DCTN5, RPL7, NELFB, MCM7, SRBD1, DYNC1H1, SUPT6H, TRRAP,
ATP6V0B, TONSL, SRSF3, POLD3, RAD51, TTC27, MTBP, RPL8, RPS17, TRAPPC3, PRPF38A, COPS5, PPP4C, EIF3CL, NOP2, RPP30, CPSF3, EIF3B, HAUS5, POLD1, ANAPC4, GINS4, NOP56, XRCC6, PRPF38B,
NOL10, RPS24, HARS1, SNRNP25, DNM1L, TBC1D3H, CWC22, PLK4, ARMC7, SNRPD2, TBCB, DHDDS, SNW1, TIMELESS, SEH1L, GAPDH, CHCHD4, RNPC3, AHCTF1, EIF5A, UBA2, XRN2, RBBP5, SUPV3L1, H3C15,
IPO9, CNOT3, TINF2, SFPQ, COPS4, RPP14, BUB1B, SRSF7, SF3B2, GTF2A2, RPS19, TARS2, TOP3A, IMP3, MRPL21, RPA3, URB1, UBE2N, RPL18A, COPB2, CDK9, SMN2, NUP85, MAU2, ZPR1,
CSNK2B, RPS18, TUBA1C, PSMC5, RTCB, FARSA, CLP1, ALG1, ATP6V1A, GEMIN5, RSL1D1, RPLP2, LONP1, SSRP1, EARS2, URI1, CAPZB, USP5, CCNA2, GPN2, AURKA, SAP18, USP36, RPS25, EIF2B3,
ERH, RPL19, EIF3I, NOC3L, PGD, BRF2, TRIAP1, CENATAC, UBA3, NUTF2, CENPK, ELOB, CHMP4B, RAD21, THOC7, CSE1L, RPS8, IARS2, DHPS, GTF2B, PSMD13, PMPCA, CHERP, OSGEP, CHMP6,
CIAO3, RACGAP1, TNPO3, UBE2I, RBM8A, SLC39A7, SYS1, KIF23, MED4, POLR2D, GTPBP4, SRSF11, RPL5, EIF3G, MVK, MNAT1, SNRNP35, DDX47, TAF1C, NOP10, CIAO2B, PCBP1, AFG2B, GPN3, IMP4,
ANAPC2, WDR3, CDK4, MCL1, WDHD1, CHD4, DHX8, MCM4, NMD3, BIRC5, INTS3, CCT8, CRCP, POLR2C, NCBP1, RPS27A, CNIH4, CDC20, COPB1, NAA50, GTF2H4, RPE, COPG1, SNUPN, HIRA,
RPL31, CSTF1, TUBG1, RIOK1, CTPS1, LSM6, RPLP0, PTPN23, AK6, GTF3C6, NCAPG, CHMP2A, SEC61A1, SNRPG, POTEG, VARS2, TBL3, TRAPPC1, RPL7A, TMA16, EIF4A3, NDC80, POLR2G, ORC6, FOXD4,
MED22, CDC7, ZNHIT2, PSMB2, SACM1L, POLR2B, MTOR, TAF6, HDAC3, MED11, NOP16, PKMYT1, PPAN, SBNO1, CHTF8, RPL37A, TBCD, DCTN2, POLR1H, CPSF1, PSMC3, IARS1, NOL9, NGDN, UFD1,
RPL26, ZMAT5, SNRPD3, CDCA8, ICE2, PPP2CA, NCAPG2, HNRNPH1, CDC37, PFDN6, MDN1, CUL1, ECT2, HINFP, RPP25L, ALDOA, BORA, SUPT5H, TOE1, CKAP5, PHB2, NOL6, CLTC, TRAIP, VRK1,
MRPL57, PHB1, CRNKL1, DOHH, RPS14, FNTB, TTI1, SF3B1, MRPS21, GSPT1, PPP6C, SNF8, UTP20, RPL27A, PPP1R10, DHX15, HSPE1, RAD9A, ATP6V1G1, ESF1, NAA15, MMS19, BYSL, DAD1, WDR75,
SNAPC2, NAE1, PDCD11, PPP1R12A, TARDBP, CCNK, MRPL33, INTS9, DDX41, COPS8, RARS2, LARS2, SYMPK, GTF3C5, SNRNP40, PRORP, RPS28, CCND1, MED6, EFTUD2, AARS2, CPSF2, RPF2, ANAPC15, MLST8,
RPS3, MSTO1, GET3, EIF5, CDCA5, EIF2B2, MRPS14, GMPPB, EFL1, SEC61G, EPRS1, SGO1, ZMAT2, MCM6, MAGOH, NUP43, CCT5, AFG3L2, PKM, GFM1, POLR1E, H2BC11, ACTR2, MRPL43, VPS33A,
HEATR1, MTPAP, CDAN1, VPS18, GNB1L, XRCC3, FARS2, SNRPC, SENP6, NVL, ROMO1, ANAPC1, NACA, RPP40, ALG14, SPRTN, VARS1, RPL13, RBM39, GARS1, VMA22, SARS2, METAP2, HNRNPM, PMPCB,
GEMIN6, CFAP298, DDX18, MIS12, CMTR1, ATL2, SUPT16H, RFT1, FEN1, MAD2L1, EXOSC4, CHMP3, SRSF1, TOMM22, ATIC, RTF2, QRSL1, SNAPC3, CHAF1A, RBM19, KRR1, WBP11, TUBGCP5, PSMC4, SRRM1,
HMGCS1, AHCYL1, ACTR10, PSMG3, RFC5, TPX2, ACTL6A, COPE, RPN1, POLR3C, DCTN6, KRABD5, SAP30BP, CENPT, BMS1, OIP5, VPS41, PCBP2, ZBTB11, MAD2L2, TRAPPC4, WNK1, UBR4, DDX21, TTK,
MARS1, AGAP6, TTC4, VPS28, NUP214, RPL38, ARPC4, LETM1, TXN, CHORDC1, BRIX1, TRAPPC11, PABPN1, RPL35, TRPM7, PSMC6, ECD, NRBP1, EXOSC5, CEBPZ, PSMD3, PRPF3, ARCN1, PSMG2, ZNF559,
IPO7, PAM16, SKA3, SMG6, NSMCE1, GTF3A, PYROXD1, RBBP6, DHFR, NSF, PPA1, AQR, HYOU1, SLU7, LSM5, PSMC1, MRPL10, CINP, SNRNP70, ITPA, IK, PMF1, USPL1, NOC4L, SMC4,
RPAP1, PGS1, RPS15, TRAPPC8, MED18, DHX33, PSMD1, TOP1, SKIC8, NDOR1, MCM3, PMVK, PPP2R1A, EIF3D, OGDH, NUP160, HSPD1, NOB1, RPTOR, KRI1, DNAJC11, PPP1R7, UQCRC2, MRPL4, CYCS,
BANF1, COPZ1, FBXO5, JAZF1, CUL2, IPO13, SMC6, PTCD3, POLR3E, PFDN1, GGTLC2, EXOSC10, RPL36, XRCC2, PIK3C3, UBIAD1, NUS1, PNPT1, MRTO4, NXF1, TBCA, NUP205, PPIE, SNAPC4, NRDE2,
MRGBP, PTBP1, SDHB, ATP5F1E, EXOSC2, AHCY, RPS23, KEAP1, ZNF207, ARMC5, ALG2, TIMM44, CCT6A, ATP5F1D, MAT2A, TOMM40, WARS1, UPF1, DDX24, DCPS, DDX23, NRF1, ACTR8, SF3A3, BRD4,
AP2S1, SHQ1, GNL2, ZNF830, LSM10, PRPF40A, TBCC, CDK2, PPP1R8, EIF6, DDX11, UFM1, DDX51, ELP6, EBNA1BP2, MICOS10, RPS12, RBM48, PI4KA, CDT1, TIMM9, HJURP, SNRNP27, THG1L, ORC5,
SON, VPS45, RPLP1, CDC6, PDE4DIP, LARS1, RPL23A, YEATS4, NOP9, DSN1, EEF1G, ATP1B3, NDE1, RRS1, ADAT2, DDX42, NAPA, NPLOC4, CDC73, H2BC14, ACTR1B, POLR2K, RNMT, PPIL2, GTF2E1,
RPS3A, ST20-MTHFS, UPF2, EXOSC6, LTV1, TSEN2, MIOS, MPHOSPH10, HNRNPL, TXNL4B, SPC25, KAT8, MRPL53, TWNK, CFLAR, SRSF10, MED17, STX5, NSA2, ZNF217, HSPA5, UBE2L3, MRPS16, TANGO6, DNAJC8,
INTS1, DPH3, LSM4, TSPYL5, GRB2, PREB, AQP7, HSPE1-MOB4, IMPDH2, GRWD1, MFAP1, ORC1, NDUFS5, MRPL12, INTS4, NUBP2, METTL14, DAP3, CMPK1, DIS3, MIS18BP1, TFB2M, DCTN3, WDR24, DDX20,
ISY1, TIMM13, UBA52, GMPS, RBMXL1, SLC7A6OS, FAM25G, RAB7A, CTNNBL1, SRP72, PABPC1, ESS2, EIF2B1, PSMB7, VMA12, TKT, IDH3A, ANKRD20A2P, POLA2, BCS1L, ACTR6, NUCLEOLIN, BAP1, RAD51D, H2BC13,
KANSL3, ACLY, ATP5ME, SCFD1, GCN1, MRPS24, ILF3, RRP1, SART3, DR1, HARS2, TUBB4B, BUB1, KAT5, GPS1, GNL3, GET1, PSMD2, CDC40, PPIL1, LRPPRC, NUP88, SKP1, EXOSC7, THOC3,
RBM17, TPI1, CRKL, IPO11, NAA20, ARF4, PSMC2, RARS1, MRPS11, RPL15, RBM28, RICTOR, POP7, ATP5F1B, SURF6, ELAC2, HNRNPC, PSMD11, FAM86B1, UBC, SMG1, CTDP1, CACTIN, PLA2G10, ZC3H8,
RPAP2, UQCRH, SUGP1, PWP1, CDC42, SPDL1, AP2M1, NOL11, UMPS, PCF11, GTF3C2, RPF1, EIF3E, MCMBP, ZCRB1, RRP15, PHF12, MVD, DDX59, SF3B6, H2BC4, LSM11, CHMP5, EWSR1, SPCS2,
POLRMT, TMED7, MRPS5, MRPL16, INCENP, BANP, TBC1D3B, AFG2A, RRN3, POLR1F, EIF4E, RBBP4, ILF2, ELP5, MRPL45, RMP64, NELFCD, OTOP1, ZNHIT3, PPIL4, NOTCH2NLA, SLC25A26, TICRR, ZNF492, BCLAF1,
TIPIN, DDX27, MRPS23, NOPCHAP1, PELO, NOL12, MRE11, TRAPPC5, CRLS1, NUP62, MRPL20, TELO2, DNAJA3, NMT1, USP39, RPN2, PDPK1, KIN, RAD17, RMI1, ZNHIT6, MRPS25, MRPL39, LAMTOR3, ATP5MF,
TOMM20, COA7, MRPL55, MRPS9, UTP18, RPA2, NLE1, SLC7A1, GALP, PPARGC1B, POLD2, RPL7L1, PNN, ZNG1B, CCNH, GTF2E2, DDA1, RFC4, EIF4G1, TAF1B, WDR7, MTHFD1, PAF1, MAPKAP1, ABT1,
MCM3AP, THOC5, ABCF1, MRPL28, SDHC, TPT1, SRSF6, MRPL49, MED9, MTG2, POLR2F, RNF8, SRD5A3, CUL3, TFRC, SYF2, WDR33, GRPEL1, ZNF574, RUMY2, FIP1L1, SMNDC1, HEMK2, GOLGA6A, RPS27,
ATF4, UTP6, RCL1, SSBP3, TUBGCP3, TERF2, UTP11, GTF2H2C, SLC25A3, MRPS34, INTS5, DDOST, NOC2L, ACO2, MYBBP1A, IFITM2, SGF29, GEMIN7, PFN1, PCID2, XRCC5, SMARCA5, EEF1A1, CCDC174, NSUN4,
USP8, GINS3, RPL36AL, ADAT3, EIF2B4, PFAS, URB2, ANAPC10, INTS7, KDM8, H2AC20, TRA2B, ZBTB35, ACIN1, CWC27, CYC1, NSL1, GFER, TMEM258, DCAF15, FDXR, EIF4G2, CAD, NOP14, NUP107,
EEF2KMT, CD2BP2, MRPL41, ANAPC5, IFITM3, MRPL23, SART1, UBE2C, UBAP1, ATP6V1E1, PDGFRA, HAPSTR1, PLRG1, TFAM, KIF14, CEP131, TTF2, TLN1, WDR70, TSEN54, MRPL32, PHAX, PRELID3B, PPAT, PSMG1,
ZCCHC9, SPCS3, PSME1, ERCC2, RNPS1, BRF1, NOP53, RBIS, CHGA, NOL7, MEPCE, NDUFS1, PSMD12, PDAP1, CENPA, GJA3, NHP2, TUBGCP4, TRMT5, TUBA1B, OR1J1, PAICS, EXOSC9, C1D, UBA5,
SMG5, MRPL34, MRPS6, YAE1, YBX1, POP1, GBF1, NME6, NSMCE3, SRP9, MRPL18, KCMF1, PPA2, MRPS10, AKIRIN2, PTPMT1, SSBP1, PTPA, RCC1L, HMGN2, POLG, OR5K2, XPO5, SRFBP1, SASS6,
GTF2F2, NUDC, HLA-C, PGAM1, AGAP5, TMED2, ATRIP, TEDC1, NAT10, FZR1, PDCD6IP, VPS51, NUP153, SNIP1, IFT70A, H2AC14, ATRN, MRPS35, UNC50, RPS2, TAF7, ETFB, TAF2, GTF2A1, COG3,
TADA3, ATR, DENR, UTP25, HAUS6, LSG1, C19orf53, HOXD13, NCAPH, VPS13D, RPL17-C18orf32, SRCAP, HSPA14, LIMS1, TPRKB, ANKRD49, FASN, TAF8, EXOSC3, ORC3, PPP1CB, POT1, RAD51C, H2AC12, LAMTOR2,
SLC35A1, MRPS2, COASY, OR7D4, ELP3, CIAPIN1, USP37, EP400, ATP6V1D, RPL28, MED20, KTI12, TP53RK, SUPT4H1, RRP7A, H2AC13, PAXBP1, CCNB1, HYPK, LCE1C, PPP1R11, MRPL17, NBEAL1, TIMM23, MRPS18B,
CNOT1, CCDC86, GEMIN4, STRIP1, CAND1, FMC1-LUC7L2, LENG8, GOLGA6L6, CHCHD1, GOLGA8K, ACTB, SKP2, PRPF4, MRPS12, RRAGA, ATP6V1C1, ZFP90, PNKP, DHODH, POGZ, ZNF763, SRP68, CDK11A, MRPS27, USP7,
ALG1L1P, SDAD1, RPL34, MRPL27, VHL, DDX19B, RANBP2, PPAN-P2RY11, FPGS, H2BC6, EIF3M, NDUFB7, C1QBP, COPS2, HSCB, DSCR4, ENO1, MRPL40, PPY, MRPL2, TMX2, SCD, ATP5PB, SUMO2, SPDYE1,
MRPL15, MRPL46, NUCB1, NDUFA11, SPATA31A6, MMACHC, GTF2H1, NDUFA8, DRAP1, MTMR3, OR2T3, NDUFAB1, H3C13, TRMT61A, FASTKD5, RTRAF, EXOSC1, TSLIG3B, ISG20L2, HMGCR, NFYC, GSTT2B, ZSCAN20, EIF3H, U2SURP,
ZC3H18, GTF2H3, RIOK2, SEM1, HGS, INTS8, PSD4, RPS21, EPN3, HAMP, LRRC37A3, NCAPD2, TICAM2, RBBP8, VMP1, TMED8, OR1D2, EMC3, INTS14, RGPD6, H2BC3, BOP1, GMNN, TUBB8, DDI2,
KPNA2, DDX6, MRPL9, NCKAP1, COX15, ATP5F1A, SOD2, TFIP11, DNAJC9, ELP1, NDUFB6, GTF2H2, PTK2, SLC7A8, SLC2A1, MRPL14, TAF5, SRRT, OR4E2, CDC25B, TTI2, MYBL2, ZFP69B, PPP1R2, RBAK-RBAKDN,
EXOC4, MRPL22, AASDHPPT, TOR2A, STX18, PMM2, MRPL35, THAP11, UQCRB, IYD, ZNF253, NOL8, HAUS1, VEZT, SDC1, MAD2L1BP, PDCD5, EXOC5, DICER1, MRPS26, HECTD1, DHX16, RPS7, EIF4B, DBF4,
AAMP, SDHD, MRPL38, WDR1, RCOR1, PDCD6, NPAT, WDR46, TUBA3D, DPH2, TUBA1A, CEP55, SIN3A, ERCC3, KLC2, CCT7, RAC1, RRP9, TEN1, DCTN4, NUDCD3, 729574, CWC25, GOLGA8N, ARPC3,
SUGT1, COX7C, UROD, NDUFA10, STIL, PRODH, UBE2S, ABCB10, MED26, DNAAF10, WDR25, FLII, GABPB1, SLC4A7, MRPL30, TRMT6, SLC20A1, MRPL54, TAF10, ITGB7, LINC03124, NPIPA1, FAM32A, CRIPTO, MRPS22,
UTP3, THOC6, WARS2, DPPA3, FTSJ3, MGAT1, ZNF254, PCYT1A, SDHA, DOLK, ZNF317, UTP23, ZNF676, PARS2, DARS2, UQCRC1, RNF40, MRPL47, TXNRD1, PPIH, E2F6, BHMT2, NUBP1, COX5A, OSTC,
CCNF, ZNF468, WBP1L, VPS16, OST4, SETD1A, NEMF, RNF14, GOLGA6L1, H2AC18, POP4, DPH6, H2AX, ATP6V1H, ADRM1, GPHRA, RRP36, COG2, WSCD2, ATP5F1C, GPR17, TSFM, NUP35, DSCC1, ARFRP1,
DNTTIP2, IGSF3, NOLC1, MOCS3, RTTN, MRPS18A, GOLGA6L10, PRDM10, NPIPA5, NDUFB3, GOT2, NUP98, CMIP, SUCO, RBSN, STRAP, DEK, ISCA2, MFN2, MAP2K3, BPTF, SNRPB2, NAA35, DDX5, EXOC8,
ZNF442, SHMT1, RPUSD4, MOG, C9orf78, PAGR1, PTPN11, RPIA, ANKRD36, EEF1E1, VPS29, GTF3C4, MRPL37, MYO1H, ANAPC13, NBPF3, NDUFB10, LAMTOR1, H2AC6, RPL6, KRTAP5-7, NDC1, XRCC1, DDTL, ZNG1C,
EIF3F, CENPS, COA6, GGT1, DHFR2, IPO5, TRIP13, SLC39A5, CUL7, SYT1, NIPBL, LAMTOR4, NPM1, SNAP23, DUXA, MRPL13, PPRC1, RAB10, BCAR1, CSTF3, YY1, PAXIP1, NDUFA2, MRPS7, METTL17,
PET117, EDAR, CHMP1A, NFRKB, ZBTB17, CCDC144A, UQCRFS1, OXSM, NOM1, MST1, EIF5B, SPDYE2, ARPC4-TTLL3, CWF19L2, BTBD9, URM1, PLEKHG3, CTC1, PPM1E, BDP1, HAUS4, CADM4, ING3, PSMB1, DCLRE1B,
TPP2, DYNC1LI2, ALYREF, GTF3C1, UBXN4, COX17, TEX10, SFSWAP, CCDC59, CCNB1IP1, RSAD1, STRN, HAUS8, TRNAU1AP, REV3L, POLR2H, COX10, SLC9B1, DPH1, TTC1, KATNB1, NFYB, REXO2, H2BC18, SCRN2,
KRT10, KNL1, TSEN34, SEPHS1, SMARCA4, COQ4, UQCR10, ZNF687, EXOC3, SEC16A, NASP, VPS35, THOC1, CNOT9, PRRC2A, POLG2, MGRN1, FGF10, POLR3D, CCAR1, ATP2B1, HMGA1, ARRB1, KRTAP4-2, OR1J4,
E4F1, POTEH, TSC22D2, FDPS, EMC7, STARD7, KDM2A, TNNT2, COX5B, SNRNP48, STN1, TPR, HMGB1, INS, ZNF335, MED21, RNF123, RPUSD3, POTEI, OR4N2, CHLSN, MKNK1, DAXX, VPS37A, INTS2,
PCDH1, FH, NAA25, MRPL48, ZWINT, TSG101, MZT1, MED7, SERBP1, PSMD8, USP10, MAX, CTR9, LURAP1L, ARID3A, PFDN5, NPHS1, ARF1, ARPC2, MED15, RTEL1, TUBB3, PPIA, EIF2B5, ITGAV,
KIFC2, OR8D1, EIF1, GART, CNN2, MRPS31, H3-3A, NDUFS2, EXOC7, CHTF18, SLC25A25, EXOC2, PNISR, GOLGA8R, TIMM29, NBPF11, NDUFC2, LINC03040, TEKT4, PIK3CA, ZNF506, DDX39B, SSB, GPR61, DLST,
H2BC15, FBXW11, PDCL3, YPEL1, CENPE, OLFML3, TMEM82, EPC2, CHCHD3, VPS72, ARGLU1, COG7, RABIF, PTCD1, CFD, CARS2, H2BC10, PFDN4, GEMIN2, OR1E2, BTF3L4, MAP3K2, WDR36, SCAF1, CXCL14,
OR6F1, LRRC37B, RPP38, MYADM, ZNF284, KLHL11, RPS5, TRMT10C, UFL1, KCNA10, CCDC9, ALX3, TUBE1, MED28, PRPF39, H2AC8, TNNT1, POLR1G, ASB4, ZNF514, ZNF728, TRIM37, PSG8, CAP1, MIPEP,
NPEPPS, STAMBP, BRD8, WDR48, INTS6, NELFE, LYZL4, CBX1, TGS1, SCAP, BAK1, HOXB13, BCAS2, LIN52, DET1, LDB1, CYFIP1, SPNS1, NUP50, OR4K1, YJEFN3, MED29, LSM12, TMEM184A, SET,
WAC, HERC2, OR2T4, CCDC6, OR7A17, DERL2, KCNC3, RFFL, RTF1, CTDNEP1, ZFP1, OR4C6, CLCC1, ESPN, NOS1AP, MICOS13, RBM42, CYP2A13, STIMATE-MUSTN1, REV1, SAMM50, CEBPA, CMKLR1, YJU2B, TIMCC,
NFKBIE, NDUFB8, LTB4R2, ZNF14, RPL30, PC, RANBP1, AURKAIP1, ACOT12, CCDC74B, SEC63, GPATCH1, BTAF1, MAPRE1, LIN9, GLMN, HNRNPU, GOSR2, EIF5AL1, NDUFB4, FAHD2A, STT3B, ERP44, HEATR3, TEDC2,
COL11A2, RPL41, DPY19L2, H2BC17, OR51E1, NUMBL, RPL13A, ANKS6, DPH5, OR2M3, COX6B1, ABCD4, CENPX, METTL1, CHD1, RPL29, ARHGAP11B, YEATS2, AATF, TRIP12, PNO1, CHCHD5, EGLN2, CCDC144NL, EIF2AK4,
MRPL44, RARRES2, MPHOSPH6, NDUFAF3, NDUFS8, ACHE, XRN1, H3C1, COXFA4, ARMC6, ASIP, FOXD4L6, DCTN1, GABPA, TAF12, ORC4, MED1, FKBP3, STXBP1, CPOX, SCAF4, NGLY1, CCDC78, TDP2, H2BC7,
SLC39A10, TRUB2, ZRANB2, MINDY1, INTS13, MTERF4, TGFB1I1, MRPL51, GSDMA, PISD, TUBGCP6, CENPL, EAF1, IPPK, SRRM4, SLC35B1, H4C12, TAF1A, ATP6V0D1, SLC38A7, NARS2, ARHGAP11A, MTG1, NHLRC2, BCL2L1,
GON4L, FSAF1, TADA1, SLC4A5, CORO7-PAM16, OR2T5, SSBP4, ZNF816-ZNF321P, COX6C, TMSB10, EXOC1, SETDB1, ZNHIT1, PDCD7, DDN, CAMLG, RPS10, NUDT4, CDH24, LCMT1, GRSF1, BICD2, RSRC2, ZC3H4, BTF3,
WHAMM, LIPT1, DYNLL1, NABP2, PRAMEF6, MRPL19, ANP32E, TRAF7, INO80B, POLQ, MRPL36, BUD13, MANF, LST1
